# MGS790 Murine age14wk myocardium A2AR KO LPS treat v WT GSE44363

Organism: Mus musculus
Source: Enrichr library SysMyo Muscle Gene Sets
Set type: genes differentially expressed in disease samples or models against controls
Resource: http://sys-myo.rhcloud.com/

Down-regulated or lower (112):
- Abca8a (ATP-binding cassette, sub-family A member 8a)
- Abtb2 (ankyrin repeat and BTB domain containing 2)
- Actg2 (actin, gamma 2, smooth muscle, enteric)
- Adcy7 (adenylate cyclase 7)
- Adipoq (adiponectin, C1Q and collagen domain containing)
- Aplnr (apelin receptor)
- Apoe (apolipoprotein E)
- Aqp7 (aquaporin 7)
- Asb10 (ankyrin repeat and SOCS box-containing 10)
- AU021092 (expressed sequence AU021092)
- Bdh1 (3-hydroxybutyrate dehydrogenase, type 1)
- Bgn (biglycan)
- Bicc1 (BicC family RNA binding protein 1)
- Bzw2 (basic leucine zipper and W2 domains 2)
- C1qtnf9 (C1q and tumor necrosis factor related protein 9)
- Ca3 (carbonic anhydrase 3)
- Casq2 (calsequestrin 2)
- Cavin2 (caveolae associated 2)
- Cd83 (CD83 antigen)
- Cdkn1c (cyclin dependent kinase inhibitor 1C)
- Cenpa (centromere protein A)
- Cmtm8 (CKLF-like MARVEL transmembrane domain containing 8)
- Col14a1 (collagen, type XIV, alpha 1)
- Col15a1 (collagen, type XV, alpha 1)
- Col4a4 (collagen, type IV, alpha 4)
- Colec11 (collectin sub-family member 11)
- Colgalt2 (collagen beta(1-O)galactosyltransferase 2)
- Comp (cartilage oligomeric matrix protein)
- Csrp2 (cysteine and glycine-rich protein 2)
- Cyp2e1 (cytochrome P450, family 2, subfamily e, polypeptide 1)
- Cytl1 (cytokine-like 1)
- Dipk2a (divergent protein kinase domain 2A)
- Ecm2 (extracellular matrix protein 2, female organ and adipocyte specific)
- Efhd1 (EF hand domain containing 1)
- Efnb3 (ephrin B3)
- Eif4e (eukaryotic translation initiation factor 4E)
- Enpp2 (ectonucleotide pyrophosphatase/phosphodiesterase 2)
- Epha4 (Eph receptor A4)
- Ephx1 (epoxide hydrolase 1, microsomal)
- Fblim1 (filamin binding LIM protein 1)
- Fbln5 (fibulin 5)
- Fmod (fibromodulin)
- Frmd6 (FERM domain containing 6)
- Fsd2 (fibronectin type III and SPRY domain containing 2)
- Galm (galactose mutarotase)
- Gas1 (growth arrest specific 1)
- Gpc6 (glypican 6)
- Gulp1 (GULP, engulfment adaptor PTB domain containing 1)
- H19 (H19, imprinted maternally expressed transcript)
- Hey1 (hairy/enhancer-of-split related with YRPW motif 1)
- Igf1 (insulin-like growth factor 1)
- Inmt (indolethylamine N-methyltransferase)
- Islr (immunoglobulin superfamily containing leucine-rich repeat)
- Itga8 (integrin alpha 8)
- Itgb1bp2 (integrin beta 1 binding protein 2)
- Itgbl1 (integrin, beta-like 1)
- Itih5 (inter-alpha-trypsin inhibitor, heavy chain 5)
- Bri3 (brain protein I3)
- Kcnip2 (Kv channel-interacting protein 2)
- Klhdc8a (kelch domain containing 8A)
- Lama2 (laminin, alpha 2)
- Ltbp4 (latent transforming growth factor beta binding protein 4)
- Lynx1 (Ly6/neurotoxin 1)
- Lyrm9 (LYR motif containing 9)
- Macf1 (microtubule-actin crosslinking factor 1)
- Mfap4 (microfibrillar-associated protein 4)
- Mgp (matrix Gla protein)
- Mmp15 (matrix metallopeptidase 15)
- Mtfp1 (mitochondrial fission process 1)
- Myh11 (myosin, heavy polypeptide 11, smooth muscle)
- Myl9 (myosin, light polypeptide 9, regulatory)
- Naalad2 (N-acetylated alpha-linked acidic dipeptidase 2)
- Ntf3 (neurotrophin 3)
- Obscn (obscurin, cytoskeletal calmodulin and titin-interacting RhoGEF)
- Paqr9 (progestin and adipoQ receptor family member IX)
- Pcolce2 (procollagen C-endopeptidase enhancer 2)
- Pde5a (phosphodiesterase 5A, cGMP-specific)
- Penk (preproenkephalin)
- Perm1 (PPARGC1 and ESRR induced regulator, muscle 1)
- Pfkm (phosphofructokinase, muscle)
- Pi16 (peptidase inhibitor 16)
- Pitpnc1 (phosphatidylinositol transfer protein, cytoplasmic 1)
- Plekhh1 (pleckstrin homology, MyTH4 and FERM domain containing H1)
- Pltp (phospholipid transfer protein)
- Plxdc2 (plexin domain containing 2)
- Pnck (pregnancy upregulated non-ubiquitously expressed CaM kinase)
- Ppm1l (protein phosphatase 1 (formerly 2C)-like)
- Ptgfr (prostaglandin F receptor)
- Ptprr (protein tyrosine phosphatase receptor type R)
- Reck (reversion-inducing-cysteine-rich protein with kazal motifs)
- Retnla (resistin like alpha)
- Sema3b (sema domain, immunoglobulin domain (Ig), short basic domain, secreted, (semaphorin) 3B)
- Serpina1b (serine (or cysteine) preptidase inhibitor, clade A, member 1B)
- Sertad4 (SERTA domain containing 4)
- Sipa1l2 (signal-induced proliferation-associated 1 like 2)
- Slc25a29 (solute carrier family 25 (mitochondrial carrier, palmitoylcarnitine transporter), member 29)
- Smtn (smoothelin)
- Sox7 (SRY (sex determining region Y)-box 7)
- Stmn2 (stathmin-like 2)
- Sybu (syntabulin (syntaxin-interacting))
- Tagln (transgelin)
- Tbc1d10c (TBC1 domain family, member 10c)
- Tcim (transcriptional and immune response regulator)
- Tmem86a (transmembrane protein 86A)
- Tnxb (tenascin XB)
- Ttll1 (tubulin tyrosine ligase-like 1)
- Upk3b (uroplakin 3B)
- Vegfa (vascular endothelial growth factor A)
- Vit (vitrin)
- Vsig4 (V-set and immunoglobulin domain containing 4)
- Wnt5a (WNT family member 5A)
- Zfta (zinc finger translocation associated)

Study: GSE44363
